# Topotecan (hydrochloride)_CHP-212

Organism: Homo sapiens
Source: Harmonizome dataset Tahoe Therapeutics Tahoe 100M Perturbation Atlas
Set type: drug perturbation
Association: gene-drug perturbation associations by differential expression of gene following drug perturbation
Measurement: gene expression by RNA-seq

Topotecan (hydrochloride) perturbation in CHP-212 cell line (Tahoe Therapeutics)

Increased expression (100):
VEGFA, GBE1, SEPTIN9, FAM13A, MEF2A, TRIO, PDE4D, LUC7L3, NRG1, ST6GALNAC3, NALF1, CDH10, ZNF148, SOS1, LIMCH1, TBX2, MAP3K1, CEMIP, AKAP12, SLITRK6, NREP, FNDC3B, NFE2L1, ITPRID2, SCG2,
SMARCC1, PRKAR1A, CDH2, SETD5, REV3L, SPTBN1, CD46, PALM2AKAP2, FDXR, PTEN, RPL3, CD36, NBAS, MYCBP2, HNRNPA3, DPH6, IGFBP3, RPL21, PLEKHA2, FLT1, GULP1, SYTL3, UACA, FRMD6, TCERG1,
CSNK1D, LINGO2, KCNT2, SSBP3, PTPRE, LUC7L2, HDGF, PFKP, KCTD3, DNMBP, ATRNL1, GPC5, NGLY1, RPL37A, DDX24, MACF1, PLEKHA4, CCNL1, C1D, SCN9A, ARHGAP9, SLC6A6, MAPK1IP1L, PNN, MTSS2,
AHR, ZNF326, STC1, SUPT5H, COL18A1, GGA2, SPAG16, DCAF7, IGFBP5, DIP2C, NCOR2, PIK3C3, ATP13A3, ZNF652, SNX13, PSME4, UBR5, MEGF9, CHD3, ZFP36, DCUN1D5, TPM3, CNOT8, DNAJC21, CSNK1A1

Decreased expression (100):
- GAPDH (glyceraldehyde-3-phosphate dehydrogenase)
- VCL (vinculin)
- HSPA5 (heat shock protein family A (Hsp70) member 5)
- VIM (vimentin)
- TLE4 (TLE family member 4, transcriptional corepressor)
- DDX1 (DEAD-box helicase 1)
- IGF2 (insulin like growth factor 2)
- FMN1 (formin 1)
- HSP90B1 (heat shock protein 90 beta family member 1)
- ZSWIM6 (zinc finger SWIM-type containing 6)
- ASH1L (ASH1 like histone lysine methyltransferase)
- EXT1 (exostosin glycosyltransferase 1)
- EGR1 (early growth response 1)
- RPL23 (ribosomal protein L23)
- IER3 (immediate early response 3)
- ARIH1 (ariadne RBR E3 ubiquitin protein ligase 1)
- RPL34 (ribosomal protein L34)
- TPT1 (tumor protein, translationally-controlled 1)
- HNRNPC (heterogeneous nuclear ribonucleoprotein C)
- MED13 (mediator complex subunit 13)
- PTMA (prothymosin alpha)
- RPLP1 (ribosomal protein lateral stalk subunit P1)
- ACTG1 (actin gamma 1)
- EIF1 (eukaryotic translation initiation factor 1)
- CEP350 (centrosomal protein 350)
- UBC (ubiquitin C)
- RPS27A (ribosomal protein S27a)
- RPL19 (ribosomal protein L19)
- RPL35A (ribosomal protein L35a)
- ARID4B (AT-rich interaction domain 4B)
- TPM1 (tropomyosin 1)
- VMP1 (vacuole membrane protein 1)
- TMSB10 (thymosin beta 10)
- SPAG9 (sperm associated antigen 9)
- AHNAK (AHNAK nucleoprotein)
- RPS24 (ribosomal protein S24)
- S100A6 (S100 calcium binding protein A6)
- RBMS3 (RNA binding motif single stranded interacting protein 3)
- P4HB (prolyl 4-hydroxylase subunit beta)
- HSP90AA1 (heat shock protein 90 alpha family class A member 1)
- COL1A1 (collagen type I alpha 1 chain)
- MYO1E (myosin IE)
- HMGB2 (high mobility group box 2)
- SLIT2 (slit guidance ligand 2)
- KDM3A (lysine demethylase 3A)
- COL3A1 (collagen type III alpha 1 chain)
- FTL (ferritin light chain)
- CANX (calnexin)
- LMNA (lamin A/C)
- DSCAM (DS cell adhesion molecule)
- SYT1 (synaptotagmin 1)
- CTNND1 (catenin delta 1)
- FNDC3A (fibronectin type III domain containing 3A)
- LOC112694756 (uncharaterized LOC112694756)
- FERMT2 (FERM domain containing kindlin 2)
- TPM4 (tropomyosin 4)
- THBS1 (thrombospondin 1)
- TNRC6B (trinucleotide repeat containing adaptor 6B)
- ANXA2 (annexin A2)
- IARS1 (isoleucyl-tRNA synthetase 1)
- CCDC47 (coiled-coil domain containing 47)
- SCD (stearoyl-CoA desaturase)
- MBD5 (methyl-CpG binding domain protein 5)
- RPL31 (ribosomal protein L31)
- CDK12 (cyclin dependent kinase 12)
- TIMP3 (TIMP metallopeptidase inhibitor 3)
- INTS6 (integrator complex subunit 6)
- RACK1 (receptor for activated C kinase 1)
- TCF7L2 (transcription factor 7 like 2)
- CALU (calumenin)
- RPLP0 (ribosomal protein lateral stalk subunit P0)
- HDLBP (high density lipoprotein binding protein)
- STK38L (serine/threonine kinase 38 like)
- ARF1 (ARF GTPase 1)
- AFF4 (ALF transcription elongation factor 4)
- ANKHD1 (ankyrin repeat and KH domain containing 1)
- MKLN1 (muskelin 1)
- GLCCI1 (glucocorticoid induced 1)
- HIP1 (huntingtin interacting protein 1)
- NFKBIZ (NFKB inhibitor zeta)
- PRKCA (protein kinase C alpha)
- RAB1A (RAB1A, member RAS oncogene family)
- SQSTM1 (sequestosome 1)
- OGA (O-GlcNAcase)
- RIOK3 (RIO kinase 3)
- PARD3 (par-3 family cell polarity regulator)
- HSPD1 (heat shock protein family D (Hsp60) member 1)
- RAB7A (RAB7A, member RAS oncogene family)
- PDLIM5 (PDZ and LIM domain 5)
- KPNB1 (karyopherin subunit beta 1)
- PDIA3 (protein disulfide isomerase family A member 3)
- NCAM2 (neural cell adhesion molecule 2)
- FBXO11 (F-box protein 11)
- AKT3 (AKT serine/threonine kinase 3)
- NME2 (NME/NM23 nucleoside diphosphate kinase 2)
- NIPBL (NIPBL cohesin loading factor)
- LIMA1 (LIM domain and actin binding 1)
- IRF2BP2 (interferon regulatory factor 2 binding protein 2)
- ENO1 (enolase 1)
- RIGI (RNA sensor RIG-I)
